LIVF001-005
Homo sapiens, Harmonizome dataset LINCS L1000 CMAP Chemical Perturbation Consensus Signatures

Set type: small molecule perturbation
Association: gene-small molecule associations by differential expression of gene following small molecule perturbation
Measurement: gene expression by L1000 assay

Increased expression (293):
TERT, ADAM10, ABCC5, PARP2, NNT, RASA1, CARMIL1, CNOT4, ZNF586, ZNF134, PLEKHJ1, ZNF671, RNASE1, ETV1, NFATC3, PRKCQ, ICAM3, CISH, METTL17, OSGEP, SEC61G, VCX2, KLF5, MYO1B, LILRB5,
SEMA3A, FXR1, NAB1, CD320, DENND1B, MAPK13, CAND2, OBP2A, MOK, OPA1, GAS7, TNFRSF21, PSMB10, MMP14, GALNT3, ZNF419, TOX, CLASP1, MAGED2, ASB1, HTT, STK16, SELENBP1, MAP2K6, TLL2,
BUB1, AGPS, FARP2, DDN, SNX1, CDC20, FAHD2A, CTDSPL, XIC, CDC42, HAT1, FAM168B, PLAT, GUCA2A, GALNT2, CDK5RAP2, CPED1, IGFBP2, RIMS2, CD74, MAGEA10, GPX7, CTSZ, PNPLA4, NFATC4,
CCDC93, SMYD2, RNF121, CACNG1, GPATCH2, CD209, ZNF783, EXT2, AMPD1, PNN, TGFB2, SOD3, TNNT3, ZNF211, HACD3, APOBEC2, RPS28, GMPS, HOXC10, NUDT9, RAB15, SGCB, NCOA1, P2RY6, EPHX2,
BRME1, SFRP1, TSPAN4, RAB6B, FUT8, THBS3, TMEM106C, PEX26, MBOAT2, CH25H, TNK1, ACP5, MYL11, FRZB, FKBP10, BMPR2, MSL2, THOC1, TRPV2, CTAGE9, C6orf15, SH3BP1, ARHGEF3, IARS2, CCIN,
DKKL1, FKBP9, MAGEA1, PRKCE, BUD23, CBFA2T2, EMC9, ENO3, CTDSP2, SLC7A8, ZNF304, TFPT, TAF15, RPL9, PRKCH, PDIA5, CD34, SPTB, GUCA1B, ZNF415, TTC31, NAA40, HOXC6, RASSF1, NCKAP1,
BCKDHB, FMOD, SMARCAL1, MYL6B, GFRA2, PRRX1, TCAF1, FUBP1, SDC2, DHRS1, NDST3, HOXC5, TSPOAP1, RAB38, AURKC, PLAU, NPC1L1, CDH2, PDIA4, CKS2, SNTA1, MVB12B, DTX3, HNRNPA0, BARD1,
CNIH3, WT1-AS, REX1BD, KLHL12, MXRA5, LRRFIP2, DGKI, GSTM5, RPL27, UGT8, DLG1, DNAJC1, PITX3, ZNF767P, ASTE1, AMT, SMARCE1, ZNF266, SEPHS1, VILL, BATF, GUCY1B1, AMBRA1, RPL31, KLK14,
GABRA2, PTPN4, RDH5, DLAT, EXPH5, PTK7, MTX2, DOK5, ING4, FHOD1, PYY, GATA1, ASH1L, SLC5A2, BPNT2, PLXNA1, MUC6, IPO8, CD3G, VWA7, CHODL, RPS29, CAPN3, ZNF253, RPS27,
RAB20, SEMA7A, STARD13, OBSCN, CENPF, CKS1B, ITGAL, PCDHB13, SLC16A1, ADAMTS1, MST1, TRPV1, PCDHGB5, YAP1, INSIG2, CDK3, HTR1B, CTSC, ADCY7, N4BP2L1, PRSS50, SELENOP, NCOR1, CRYAA, WNT6,
CNKSR1, C11orf24, LRPAP1, VEGFD, SNRPA1, SAP18, TECR, ATP2A3, XPNPEP2, GAS6, SGCD, SRRM2, NEDD8, SST, PPIG, HSPA2, ACYP1, MED9, ADD3, MAGEA12, ITGB3, SMCP, PDE4C, RNF25, SLC5A6,
NUDT21, PPP1R7, PFDN6, ARF6, TAP2, MAP2K5, C1orf21, PLEKHO2, UGGT1, TAX1BP3, PREP, NENF, PANX1, ATXN1, ARHGAP33, FRS3, DAAM2, RALGPS1

Decreased expression (314):
WASHC4, NR2F6, CDC25B, SEC23B, DLD, PCNA, C5, NSFL1C, NR2F1, SNRPB, KCNA4, MYO15A, SLC35A3, ELOVL5, TBC1D22B, BRINP2, LAMB4, C5AR2, IDH3B, BPHL, ZNF185, KIF3B, WASF3, SPARC, SKIC3,
SLURP1, ZMYM6, CEP83, CTAGE1, DZANK1, RNFT2, TDRD1, MSH4, MMRN1, RNH1, SPOP, HCRTR2, DENND5A, TCTN1, HSPB8, ATP8B4, IL9, DNASE2B, SH2B3, GNB2, PARD6B, DNAJA3, NECAP2, LCE2B, NOX3,
VGLL3, HAL, MSX2, USP18, PGLS, PPM1E, H2BC11, ATP6V0A2, NALF2, F2RL3, FGB, CACNA1C, EIF3M, CP, PMCH, AMELX, TRPC4, OAS3, HTR1E, CCL27, TCEAL2, POU1F1, DDRGK1, ZNF80, NR1H4,
HOPX, KDR, HS1BP3, SH2B2, FKBP1A, MYT1, TRMT9B, PKD2L2, MTMR8, RHD, TTC39A, IL26, DSC1, YRDC, NPPA, ATG7, PODXL, HYAL4, CYP7A1, UBE2I, TUBD1, ONECUT1, FGG, RAB40A, NFE2L2,
PAX4, CNDP2, RFTN1, PSMA5, PRDM9, MRPL36, ARG1, COG5, STON1, AKIRIN1, TAS2R16, NQO2, SERBP1, SMR3B, SUV39H2, ACSL1, SERPINB5, BACH2, ADAMTS20, POLR3F, AICDA, SPATA7, CDK2AP1, PCDHGB6, TMEM156,
PTK6, HPGD, KANSL1L, PSMD12, DCAF4, PAMR1, SLC68A1, RSL1D1, MAP1LC3C, LLGL2, TRIM5, CYSLTR2, FLT3, OR2B2, TERF2, IFT22, OTUB2, FTL, MYH15, NHERF2, L2HGDH, PRMT3, ZNF157, FGA, CDS2,
PCDH1, HHEX, COPE, CHRNA10, PRDM4, CENPB, MMP20, GLYR1, VEZT, EXOSC1, IER2, SLC15A2, GHRHR, CUX2, TIMP1, LINC00652, PTENP1, ADRB2, ZNF214, BIRC3, OSBPL8, RAD21L1, BASP1, NUAK1, CSNK2A1,
EDDM3B, PLK3, MTMR7, INVS, IL15RA, AMZ2, JUNB, GLTP, SLC27A2, TAF2, DCAF13, UBE2G2, PSMB2, SLC25A21, GGA3, ISOC1, RGS5, NKX6-1, ELOA2, PCBP1, SPART, TRIM27, COL9A2, TRPC6, NPPB,
AGBL3, MAGEB3, ISG20, TNFSF15, ZNF277, FZD5, DDO, RIOK3, GRM6, ABCG1, THAP11, NOP56, DMP1, DSPP, HIPK1, ELSPBP1, SART3, APRT, DCAF10, SWAP70, MSMB, CCR6, BBS10, OAS1, KDSR,
DLX4, ZNF750, RBM3, AUNIP, IL2, TRAF1, METAP2, PPT1, MBD5, GNRHR, IFNA5, NCOA4, SIRT4, TFR2, CEP135, DKK3, GAN, AP3B2, MTCH1, LEPR, PSG9, ORC1, MED13, RMND1, RHBDF2,
SPACA1, SORD, ANXA4, CMPK1, BCL2L13, DYNLT1, ANXA10, ADGB, IFT27, TRAPPC11, PRSS8, IL18, DGKE, TAAR5, RNF13, SBNO1, GPLD1, MSRB1, CTNND2, ITPA, MKKS, STEEP1, TOX3, CASZ1, NAP1L2,
PRRG4, ADISSP, EIF3E, USP8, GRIK4, UTP18, REPIN1, PDE6C, EML1, CCDC181, IFNA14, KLHL36, WAC, MRPS18C, PSMD7, PXDC1, SPINK1, TIMM50, CCDC144A, ILF2, OSGIN2, CARTPT, SLC25A3, GNL3L, DUS1L,
TAS2R9, NUP62CL, PLPP2, SCAF11, KCND2, KCNC3, MYO16, ZNF81, C7, GALR1, CDH18, MC2R, TMED7, BMP6
